# BRD-K40955748_2-(4-(tert-butyl)benzamido)-4-chloro-5-fluorobenzoic acid KUC107739N_PC3_24.0_h_10.0_um

Organism: Homo sapiens
Source: Harmonizome dataset LINCS L1000 CMAP Signatures of Differentially Expressed Genes for Small Molecules
Set type: small molecule perturbation
Association: gene-small molecule associations by differential expression of gene following small molecule perturbation
Measurement: gene expression by L1000 assay

Increased expression (51):
- MTSS1 (MTSS I-BAR domain containing 1)
- HMOX1 (heme oxygenase 1)
- 1060P11.3
- AMIGO2 (adhesion molecule with Ig like domain 2)
- DSP (desmoplakin)
- IL1B (interleukin 1 beta)
- ARHGEF2 (Rho/Rac guanine nucleotide exchange factor 2)
- PCK2 (phosphoenolpyruvate carboxykinase 2, mitochondrial)
- PHGDH (phosphoglycerate dehydrogenase)
- KCNH2 (potassium voltage-gated channel subfamily H member 2)
- KRT6A (keratin 6A)
- IL1RN (interleukin 1 receptor antagonist)
- CDKN1A (cyclin dependent kinase inhibitor 1A)
- PLAAT3 (phospholipase A and acyltransferase 3)
- TACSTD2 (tumor associated calcium signal transducer 2)
- OSBPL10 (oxysterol binding protein like 10)
- KRT6B (keratin 6B)
- SERPINE2 (serpin family E member 2)
- FABP4 (fatty acid binding protein 4)
- NEBL (nebulette)
- SHMT2 (serine hydroxymethyltransferase 2)
- PSAT1 (phosphoserine aminotransferase 1)
- SULT1C2 (sulfotransferase family 1C member 2)
- ASNS (asparagine synthetase (glutamine-hydrolyzing))
- CRABP2 (cellular retinoic acid binding protein 2)
- INHBA (inhibin subunit beta A)
- CYP1B1 (cytochrome P450 family 1 subfamily B member 1)
- MFAP5 (microfibril associated protein 5)
- THBD (thrombomodulin)
- EREG (epiregulin)
- KLF4 (KLF transcription factor 4)
- HERPUD1 (homocysteine inducible ER protein with ubiquitin like domain 1)
- SLC7A5 (solute carrier family 7 member 5)
- GADD45A (growth arrest and DNA damage inducible alpha)
- WNT5A (Wnt family member 5A)
- CSTA (cystatin A)
- ABCC5 (ATP binding cassette subfamily C member 5)
- ADRB2 (adrenoceptor beta 2)
- GARS1 (glycyl-tRNA synthetase 1)
- CEBPG (CCAAT enhancer binding protein gamma)
- HAPLN1 (hyaluronan and proteoglycan link protein 1)
- PPFIBP2 (PPFIB scaffold protein 2)
- DDIT4 (DNA damage inducible transcript 4)
- TRIB3 (tribbles pseudokinase 3)
- EIF2S2 (eukaryotic translation initiation factor 2 subunit beta)
- TPD52L1 (TPD52 like 1)
- TGFA (transforming growth factor alpha)
- CD55 (CD55 molecule (Cromer blood group))
- IGFBP5 (insulin like growth factor binding protein 5)
- AREG (amphiregulin)
- NFIL3 (nuclear factor, interleukin 3 regulated)

Decreased expression (10):
CDC25A DKK1 EFEMP1 ETV1 FABP7 MEIS2 SFRP1 TMPRSS3 UCHL1 ZBTB18
